# VRK3 knockdown 96h MCF7

Organism: Homo sapiens
Source: Enrichr library L1000 Kinase and GPCR Perturbations
Set type: genes differentially expressed after knockdown, knockout, mutation or overexpression of the named gene
Resource: https://clue.io/

Up-regulated or higher (300):
EMC9 OPRM1 GNB1L BIN3-IT1 SLC1A7 GGTLC1 ACTL8 UBB RPGR SSTR1 EXOSC7 MAP2K6 PPP1R10 SDC1 TUBGCP2 ALG5 MUS81 HKDC1 FOXP3 PTTG1IP ATP6V1D COX5B HLA-DRB4 ZNF451 GRIK4
ZNF749 RBX1 HTN1 AKIRIN1 GTPBP10 OTULINL EXOG GH1 MYO15A HTR4 TNXB AP1G1 CCNA1 WDR5B PKD2L2 PLA2G2E SUPT7L ZIM2 ATG3 NR2C2 KRT85 HEBP1 HP1BP3 DDX49 SCAND2P
TLL2 NPBWR2 AMBN AVP PRPH2 LINC00588 MTHFD2L RAB8A GNL2 KIF25-AS1 SNIP1 FST RPS4X GLP2R TIAL1 PER2 PLPPR3 SPAG11A FGF18 EFNB1 QRICH1 EFNA4 PTCD3 TPTE RPS10
SRC RPL38 CA4 MTMR10 DRG1 MRTFA INSL6 DIPK2B STK26 ZZEF1 ODAD2 CSN1S1 TACR1 SNX1 PQBP1 PIGK PKDREJ TSC22D3 MBTPS1 CACNA2D1 HSPA9 DHRS7 KCNQ2 VEZT WDR46
MMP27 FGF12 PHF21A CCT8L2 ACADM SLC2A5 SNAPC5 SEMA3D ETV3 BTRC AVPR2 HAVCR1 HAS1 PIK3R4 RPL17 PHLPP2 MARCHF5 EPN3 ITGB1 PPP3CB TRMT11 GUK1 LOC92249 DHODH RREB1
VPS39 TMEM186 PGAM1 RALGPS2 H2AC18 GSTK1 EML2 ANGEL2 RPL10 RAD21L1 GBX1 DIMT1 ZNF839 RPL35 DYNC2I1 ERI3 ASIC3 MCF2L2 PEX3 MKLN1 TLX2 P2RY6 OR2H2 DDX1 ACTA2
NDUFAF7 BZW2 MRM3 PPP1R37 DCAF4 TMEM8B MRPL34 KIR3DS1 SDHB POFUT2 TAB1 ERCC8 NOVA2 BMP4 CD80 PDPK1 COL19A1 TP53AIP1 TIMM50 RPSA DCAF1 RCVRN WSCD2 RGSL1 TAS2R3
USE1 MYO7A ZNF780B DGCR6L CATSPERZ PCNX2 RPL41 CEP162 ZNF302 FAM234B CDC14A RPLP0 OCLM LRIT1 RPAIN PLXND1 ZNF440 FAM182B ISCA1 RPL34 PLA2R1 PAX6 NUP43 KLHDC2 HILPDA
PRKN SMG6 SAA3P CEBPZ GRK1 PSMB1 HLA-DRB6 AQP1 WDR25 OR1F1 RPL13A DBH KHDC4 OR7C1 ATPAF2 RPL28 CGGBP1 OR7E19P PDCD2 GRB2 PMM1 CWF19L1 LPAL2 ADAMTS8 IL5RA
LOC647070 CNOT4 PDE12 SERPINB1 MED27 WRNIP1 TIMM8A MTF1 HCRTR2 CDON PGK1 TBC1D12 SMNDC1 IFT88 YIPF2 COL9A2 GABARAPL1 TNK2 SOAT2 NAA60 MPC1 CRACDL DNAJC28 TRPC5 CYP3A43
ACAP2 PCSK7 HSF2 PRLR UTP11 LPCAT4 VPS9D1 GOLGA6A GCNT4 RAD17 HSBP1 KLHL35 SETD4 KCNMB3 RPL24 SEC22B UBTD1 ENOX2 E4F1 UBE2A PIM2 SLCO1C1 LCOR OCRL AQR
LILRA4 EMX1 MAIP1 TRPC2 REPS1 GFRA2 RAPGEF3 ME2 DKK4 MRPL57 EFNA5 WRN STS PRMT7 MAL KIR2DL1 HBB ZNF446 KLHL18 TMOD2 IFT20 FN3K PAGE1 POM121L2 CYSLTR2

Down-regulated or lower (300):
USP49, TIMM9, PDPR, PTPN12, HGSNAT, TRIP11, H4C13, HYDIN, BUB1, BTBD2, CRYBB2P1, CAVIN1, LSM14A, SLC68A1, GPR45, ZNF273, RRH, PAX3, FZD5, RFX3, FASLG, STAP2, PBRM1, PDXDC1, INTS15,
CS, PAX7, NAV3, PICK1, DMC1, SERPINF2, LIMK1, PCDHB6, SRGAP2, BMP8A, MAP3K10, CDT1, OR2J2, SF3A1, BRCA2, POU3F1, IGH, TMEM94, TAS2R13, FZR1, BEGAIN, PPP1R3A, C16orf95, KSR1, CTNNAL1,
NUDT3, MMP14, GOLGA2P5, ASIP, PNPLA3, HSD17B3, KRT84, ELAPOR1, TEF, SERGEF, SHMT2, ABCG5, PCDHGA10, LOC730227, L2HGDH, NASP, CYP4F2, ABO, DNMT3A, COLEC11, KHK, PPP2R5D, CDC42EP2, RTEL1, TAS2R7,
NRAP, RPS8, CNGB3, MIS18BP1, BCAN, PREX2, HNF1A, PRO2012, ELK4, PSPN, TBL1Y, TOP3A, WIPF1, AOC2, MYOZ3, NTN1, RIPPLY3, PAPOLG, FGF21, SMO, SLC34A1, WDR62, NOS1, IARS2, NTAQ1,
RARG, GALR3, KLK12, SLITRK2, ZFP36L1, SCNN1D, ZNF197, TTC27, CENPO, CDK13, LRRC47, INSRR, FOXN1, KLK13, POLR1F, PPP1CC, RPS7, LRRK1, MTNR1B, RNH1, RIPK2, BRSK2, TMEM151B, ZNF771, PTPN21,
ADAM11, C22orf46P, MPIG6B, PTGS2, DEPDC5, RRS1, SAP30BP, CNTN5, MTMR4, RUBCN, GNAT3, YWHAH-AS1, KIDINS220, DGCR5, CFAP46, FOXL2, PARP11, IFIT2, SLC25A42, MCM3, HNRNPA3P1, CSRNP2, OXA1L, ZC3H12A, PDGFRB,
PRELID3A, OR12D2, CAPN11, VENTXP1, MAPK4, DARS2, INHBC, FBXW11, CXADR, RPS6KA3, ATP6V0A2, PCDHGA9, OTUB2, RXRB, PIMREG, CENPA, USP18, DCAF17, CDX4, STRN, PIK3CB, MAP4K5, PRSS53, FZD8, FUT6,
TGFBRAP1, RCAN3, OGFR, COG2, BRF1, TMEM50A, XCR1, RAB9BP1, OGG1, GDF15, IGHG1, THOC5, ARHGAP26, MCM6, ERBB3, NIN, APP, LMTK2, ANKMY1, ADRB3, MYH1, DKKL1, PHAF1, MCM5, SNX6,
UTP20, ADRA1A, NPHS1, NAA16, DVL2, RBMY2FP, FLII, SRCAP, SPAG9, EXOC6B, BTG4, TIMELESS, LYST, TNFSF12, TAS2R9, RIC8A, EEF2, MED16, ATAD5, KCNAB2, CDKAL1, TAP2, SIRPB1, KLK1, DNM1,
GABRG3, SEMA6C, CNGB1, FAM224A, BCR, RNASEL, ADAM18, IFNA6, ADGB, PRKCG, OXT, IGKV1D-8, TOR1A, ARF3, ADH5, RPAP2, LOC79015, LBR, CTNNA2, SOX30, ZNF473, XIAP, GNPDA1, CAMK2B, ZNF467,
EP300, CD300C, CEP41, TOLLIP, TIMP2, PIK3CG, DVL3, CCDC30, PRRG4, MTMR3, EEF1AKMT3, IQGAP1, KRT83, HRH3, NET1, ABI2, IFT54, RRM1, ENOPH1, H2BC15, C3orf36, CDKL2, ACBD3, HTATSF1, NFE2L3,
NKG7, CRHR1, LPIN2, GREB1, CRCT1, LOC100130354, PUF60, PMS2P2, GTF3C5, SARDH, BAIAP2L2, FTL, GFI1B, SPTBN4, RORC, RPL18, PCDHB8, IDI2-AS1, IFNA10, FNDC8, AOC4P, FBL, RAP2A, THAP3, AMACR
